Organism: Homo sapiens
Source: Harmonizome dataset Tahoe Therapeutics Tahoe 100M Perturbation Atlas
Set type: drug perturbation
Association: gene-drug perturbation associations by differential expression of gene following drug perturbation
Measurement: gene expression by RNA-seq

Increased expression (100):
- GRAMD1B (GRAM domain containing 1B)
- ZFAND3 (zinc finger AN1-type containing 3)
- TXNRD1 (thioredoxin reductase 1)
- DSCAM (DS cell adhesion molecule)
- BIRC3 (baculoviral IAP repeat containing 3)
- WWOX (WW domain containing oxidoreductase)
- ANKRD11 (ankyrin repeat domain 11)
- VMP1 (vacuole membrane protein 1)
- DENND4A (DENN domain containing 4A)
- WDR43 (WD repeat domain 43)
- SIPA1L1 (signal induced proliferation associated 1 like 1)
- BIRC6 (baculoviral IAP repeat containing 6)
- USP3 (ubiquitin specific peptidase 3)
- TM4SF1 (transmembrane 4 L six family member 1)
- GLG1 (golgi glycoprotein 1)
- LANCL1 (LanC like glutathione S-transferase 1)
- HNRNPH1 (heterogeneous nuclear ribonucleoprotein H1)
- CCNL1 (cyclin L1)
- RASAL2 (RAS protein activator like 2)
- MAPK8 (mitogen-activated protein kinase 8)
- KHDC4 (KH domain containing 4, pre-mRNA splicing factor)
- NFAT5 (nuclear factor of activated T cells 5)
- ASH1L (ASH1 like histone lysine methyltransferase)
- SPTBN1 (spectrin beta, non-erythrocytic 1)
- MATR3 (matrin 3)
- PSMD14 (proteasome 26S subunit, non-ATPase 14)
- FAM168A (family with sequence similarity 168 member A)
- RBM39 (RNA binding motif protein 39)
- WIPF2 (WAS/WASL interacting protein family member 2)
- RRM2 (ribonucleotide reductase regulatory subunit M2)
- SLC7A11 (solute carrier family 7 member 11)
- FBXL20 (F-box and leucine rich repeat protein 20)
- IFIT2 (interferon induced protein with tetratricopeptide repeats 2)
- FGD6 (FYVE, RhoGEF and PH domain containing 6)
- NAMPT (nicotinamide phosphoribosyltransferase)
- RTN4 (reticulon 4)
- ZNF207 (zinc finger protein 207)
- PPP6R3 (protein phosphatase 6 regulatory subunit 3)
- MIS18BP1 (MIS18 binding protein 1)
- RHEB (Ras homolog, mTORC1 binding)
- MKLN1 (muskelin 1)
- MRTFA (myocardin related transcription factor A)
- NUP58 (nucleoporin 58)
- PPP2R2A (protein phosphatase 2 regulatory subunit Balpha)
- NFE2L2 (NFE2 like bZIP transcription factor 2)
- CYP1B1 (cytochrome P450 family 1 subfamily B member 1)
- PSME4 (proteasome activator subunit 4)
- MORF4L1 (mortality factor 4 like 1)
- PPP2R5E (protein phosphatase 2 regulatory subunit B'epsilon)
- UBE2D3 (ubiquitin conjugating enzyme E2 D3)
- LONP2 (lon peptidase 2, peroxisomal)
- ARHGEF12 (Rho guanine nucleotide exchange factor 12)
- CCL5 (C-C motif chemokine ligand 5)
- DHX15 (DEAH-box helicase 15)
- ARL5B (ARF like GTPase 5B)
- POLR2A (RNA polymerase II subunit A)
- CYRIB (CYFIP related Rac1 interactor B)
- TNPO1 (transportin 1)
- CLTC (clathrin heavy chain)
- ARFGEF2 (ARF guanine nucleotide exchange factor 2)
- TBC1D8 (TBC1 domain family member 8)
- SPAG9 (sperm associated antigen 9)
- SIN3A (SIN3 transcription regulator family member A)
- UBR5 (ubiquitin protein ligase E3 component n-recognin 5)
- SFPQ (splicing factor proline and glutamine rich)
- CNOT1 (CCR4-NOT transcription complex subunit 1)
- CREBBP (CREB binding lysine acetyltransferase)
- TOP2A (DNA topoisomerase II alpha)
- NEK7 (NIMA related kinase 7)
- KDM3A (lysine demethylase 3A)
- KDM6A (lysine demethylase 6A)
- YTHDC1 (YTH N6-methyladenosine RNA binding protein C1)
- FAM168B (family with sequence similarity 168 member B)
- NCEH1 (neutral cholesterol ester hydrolase 1)
- DYRK1A (dual specificity tyrosine phosphorylation regulated kinase 1A)
- PPM1B (protein phosphatase, Mg2+/Mn2+ dependent 1B)
- SMAD3 (SMAD family member 3)
- ARIH1 (ariadne RBR E3 ubiquitin protein ligase 1)
- ADAM17 (ADAM metallopeptidase domain 17)
- EIF3H (eukaryotic translation initiation factor 3 subunit H)
- WWC2 (WW and C2 domain containing 2)
- AVL9 (AVL9 cell migration associated)
- RAB10 (RAB10, member RAS oncogene family)
- CTNNBL1 (catenin beta like 1)
- CAMKMT (calmodulin-lysine N-methyltransferase)
- SRSF5 (serine and arginine rich splicing factor 5)
- CYTH1 (cytohesin 1)
- NOP58 (NOP58 ribonucleoprotein)
- SRBD1 (S1 RNA binding domain 1)
- PLOD2 (procollagen-lysine,2-oxoglutarate 5-dioxygenase 2)
- DYNC1LI2 (dynein cytoplasmic 1 light intermediate chain 2)
- RFWD3 (ring finger and WD repeat domain 3)
- AP1G1 (adaptor related protein complex 1 subunit gamma 1)
- RFFL (ring finger and FYVE like domain containing E3 ubiquitin protein ligase)
- MACF1 (microtubule actin crosslinking factor 1)
- GLS2 (glutaminase 2)
- NPC1 (NPC intracellular cholesterol transporter 1)
- ARHGEF2 (Rho/Rac guanine nucleotide exchange factor 2)
- ETS1 (ETS proto-oncogene 1, transcription factor)
- HERC1 (HECT and RLD domain containing E3 ubiquitin protein ligase family member 1)

Decreased expression (100):
TMSB10, HSP90AA1, GAPDH, HSP90B1, HSPA5, VIM, FTL, AKAP12, FTH1, THSD4, S100A6, PTMA, ROBO2, MT2A, PKM, EGR1, POTEF, ACTG1, ERO1A, TFPI2, RPS8, PDE4D, RPL19, IGFBP3, BASP1,
PYGL, RPL35A, PFN1, RPL23, LOC102724023, RPL37A, LDHA, YBX1, RPS6, ASPH, HSP90AB1, RPL8, CALR, RPS2, STC1, TPM3, ENO1, IGF2, FLNB, RPS3, RPS27A, TAGLN2, SCD, FOSB, TPI1,
RACK1, ANXA2, DOCK4, CAVIN1, RPL36, RPS12, SLC2A3, CITED2, SERPINE2, AHNAK, CALM1, S100A10, SLC38A2, P4HB, IGFBP4, PLS3, RPLP1, LOC112694756, JUN, PPP1R15A, ELL2, RPL37, PABPC1, TPM4, CUX1,
ANXA1, DRAP1, GNAS, RHOA, FMNL2, MARCKS, HSPD1, NR4A1, BNIP3L, ARHGAP26, PRR16, MAML3, YWHAB, RBM8A, TAX1BP1, GLIS3, TMSB4X, SLC35F3, CCT5, RPS27, RPL13A, RBM25, FOS, PM20D1, CMIP

Set: Cinacalcet_NCI-H2030
Cinacalcet perturbation in NCI-H2030 cell line (Tahoe Therapeutics)
